Organism: Homo sapiens
Source: Harmonizome dataset Tahoe Therapeutics Tahoe 100M Perturbation Atlas
Set type: drug perturbation
Association: gene-drug perturbation associations by differential expression of gene following drug perturbation
Measurement: gene expression by RNA-seq

Increased expression (100):
SERPINE1, C3, FNDC3B, APOB, ERRFI1, AFDN, MAP4K4, SERPINA1, IGFBP1, VMP1, ACSL3, MDM2, JMJD1C, RBM25, ELL2, NRIP1, PTPN12, WAC, DLC1, UACA, RBM39, SMAD3, VEGFA, SESTD1, ROBO1,
ITGAV, GPAM, PCBP2, VPS54, PABPC1, RALGAPA2, YAP1, ITCH, MED13L, HNRNPU, ADAM9, CCL20, HIVEP2, PUM2, PRAG1, ABCA5, MLLT10, ARHGAP9, PSME4, HIF1A, TNFAIP3, SNX9, STRN3, MRTFA, TRIO,
BCL2L1, ASH1L, KTN1, KIF5B, OLA1, LCOR, DIP2B, CTNNA1, EPS8, PICALM, EIF3A, MSI2, RNF19A, EEF1A1, FOXO1, PLEKHA1, TOP1, HSPD1, MATR3, ACTR3, RPL3, HSP90AB1, SOD2, CYP24A1, CCNL1,
TM9SF3, APLP2, EEF2, KCMF1, IGF1R, EIF4B, TNS1, JAK1, TMEM51, PTK2, WDFY3, DOCK5, ARHGEF12, PCM1, ARHGEF18, PTBP3, EML4, GK, BMPR2, ANKRD10, TNS3, DOCK4, TRIP12, ABCA1, PAWR

Decreased expression (100):
IGF2 TPT1 APOA2 AKAP12 GAPDH ASPH ENO1 MT2A TMSB10 GPC3 TM4SF1 RPS24 HMGA1 FN1 RPS8 TIMP1 RPL35A FTL ACTG1 PLIN2 NDRG1 CP PLCB1 MYL12A ZBTB20
INTS6 IRF2BP2 FAM107B RPL12 ANKRD1 RPLP0 ATP1B1 RPL26 RPL37A RPS21 RPL11 GMDS RPLP1 MARCKS HSP90B1 RPL9 IFITM1 GNAS PTPRF STK17A RPS27A SLC16A3 AHSG LDHA KRT18
EHBP1 RPL34 LOC112694756 RPL37 CALM2 RPL32 KIF21A KDM3A RPS5 GRB10 DDX5 PTMA RPL31 EIF1 HSPA5 YWHAB RIGI IFIH1 SLC9A1 KRT23 RPLP2 TPM4 RPS12 RPS13 APOE
NABP1 RPS3 RACK1 DST BTG1 NPR2 DUSP6 EGR1 TMEM263 S100A6 AHNAK H1-0 FOXP1 DSG2 AMBP PTTG1IP NACA ETFB PARP14 PSMA7 PNRC1 RPL10A IFI6 RPL38 SEC31A

Gene list: Bexarotene_HepG2/C3A
Bexarotene perturbation in HepG2/C3A cell line (Tahoe Therapeutics)
